Organism: Homo sapiens
Source: Enrichr library L1000 Kinase and GPCR Perturbations
Set type: genes differentially expressed after knockdown, knockout, mutation or overexpression of the named gene
Resource: https://clue.io/

Up-regulated or higher (300):
ZNF556 LCT RPA4 IL4 MTHFR CRACDL TRPC2 ZIM2 ZBTB25 RPS19 TIMM17B TPPP H2AC18 PKDREJ MT2A COQ6 RPS16 FSCN2 RPLP1 CDON CINP DNAI1 RPL19 RPS23 ACSBG1
HLA-DOA MGAT3 CAV3 RPS4Y1 DOCK3 RAB8A RPL9 FMO6P SP3P CACNA1G KRT19P2 CLXN KCNH1 DNAJC16 GRK1 DNAI4 KCNJ14 NRIP2 DLGAP2 CCL25 PRDM5 FAM182B MAGEB4 HNF1A ATP12A
CRHR1 RPL27 SPTBN2 MIA2 RPL30 GALK2 OR7A17 CCT8L2 RASGRF1 PRRG3 AQR NTN3 DLEC1 LMAN1L LOC400084 GRM3 GRIN2B RXRG LOC80054 CYTH1 PRORP PTCRA GABRR2 SSTR5 TLE6
CNOT4 A4GALT CABP2 ABCC9 JMJD7 AFTPH RPSA COX6C TECTA KDM5C B9D1 CXCR3 KCNC2 HGC6.3 DOCK9 CFL1 PTPRJ MTMR8 SLC25A6 LRRC36 OR7E19P TUBA1C SH3BGRL3 PRDM11 CALM2
GAPDH KISS1 HP MKRN3 RPS10 RPS15A ATXN7L1 PHIP MYF5 GRIK4 GPATCH4 ADAMTS13 GFER CCDC40 RPS3 MVD N4BP2L1 RPL29 ADARB2 RPL7A RPL32 ANP32CP FAIM2 ZP2 HPCAL4
PKNOX2 URB1 PKM PRAMEF10 MAGEC2 GRIN1 TNNI3K OR2H2 ZFTRAF1 RPL41 MBP KSR1 UBA52 CFAP74 XCR1 BUD31 MVB12B GOLGA6A DUX4L8 RPS25 SPEF1 LOC100130331 ESRRB RPS15 RNF17
ADAMTS8 IDH1 F2RL3 PNMA3 HTR2A OGFOD2 RPS27 PSG2 SOX1 PHEX KDM8 HCRTR1 RPS12 B4GALT7 SAMD14 NOS1AP SLC22A3 SLC24A2 SLC11A1 SRC RPL21 RPLP0 ITGB3 PMFBP1 SLC8A2
OR2H1 SLC24A1 ZNF154 PAPPA2 RPL39 RAI1 CHRND RAPSN HTR5A RPL24 EEF1A1 AVPR2 EEF1B2 ARIH2 LRRC23 THRB GPR25 CYP2A7P1 ADCY2 SLC1A7 RARB IL2 RPS3A CPNE6 GRM1
VPS53 GCM1 HNRNPA2B1 TM9SF3 DNAH9 SYT12 RPL12 DCLK2 CADM3 RPL23AP53 PEAK1 DGCR5 RPS24 SPX ROBO4 DTNB RPL36AL OPRL1 TAS2R3 RPL8 ATP8B3 OPRD1 TMPRSS11D S100G CADM4
SCN2B PDE1C TNNT2 HMGB1 ACTL8 RPS18 TMSB10 ABCB9 GABRQ RPS13 P2RX2 RAB40AL KCNQ3 CYP2F1 PVT1 USP46 PI15 GPR32 RAB40A ADAM20 CNKSR2 LRP2BP ZNF839 TEKT2 GTPBP1
KRT85 RPL23A NTN1 ARL4D CFAP70 FFAR3 CAMK2A TSGA10 RLBP1 RPS27A ROM1 DNAI2 NEUROG3 RPL37 TCL6 S1PR2 ANKMY1 CPN1 MYOD1 NR6A1 ICOSLG TNFRSF9 RPL34 MT1HL1 ADGB
ZHX3 SGCD GCNT4 HNF4A PDX1 RPS20 ANKRD26 HTR6 NRG2 ABCD4 CCDC33 GAB1 MAG PLD1 TRIP11 PRG3 TUBA1B AIRE CEACAM21 CBY1 GRM7 SMAD9 CDKN2A-AS1 ODAD2 FGF23

Down-regulated or lower (300):
ZNF484, KRTAP4-7, THAP11, RAN, GPX5, RAB7A, GABRG3, OR7C1, ZNF391, ZNF749, PCDHGA11, ACTR5, ZNF224, PCNX2, PSME3IP1, SPATA31F2P, KIAA0408, SLC18A1, SUV39H2, IFNA1, ANKRD36BP2, SLC25A31, TRPM1, IFNA2, KRTAP1-3,
ZNF814, PURG, LDHAL6B, MAML3, H3C11, TIGD6, ZCCHC4, MTNR1A, TTTY2, CCT2, KCNH6, PPY, CDKL2, ELOA2, DKFZP434C153, ST8SIA3, MTMR7, RBM34, BAIAP2L2, KATNB1, NEUROD4, ZNF682, MAP4K1, ZNF223, COQ8B,
RACK1, LOC51145, TACR2, RORB, H4C6, KRT18, TUB, TEP1, OLAH, ZNF780B, KRTAP9-9, UBQLN3, LATS1, INSRR, KRTAP5-9, FAM224A, ZNF460, ADAMTS20, HTR7P1, CEP85, LOC100505960, TAS2R8, DOC2B, OR7A10, RPF1,
ST8SIA2, KIF24, BLZF1, PPP1R3A, USH2A, SPICE1, GARNL3, GCM2, KDM4D, CFAP68, INSL6, IFNA6, MAPRE3, CCDC82, MCF2L2, PIDD1, OR5I1, ADCY10, USP53, TLL1, TDRKH, PCDHB1, PRMT2IP, ZNF442, ATXN3L,
FBXO4, LOC57399, DDX10, DHRS7, COL4A4, CCKAR, TNP2, OR3A1, PAX7, CHRNB4, ZSCAN26, TRAIP, ADAM5, PLA2G2F, ABCD2, RPS4X, ITGB1, KLRA1P, USP2, ZNF214, PNLIPRP1, MAGEB3, ZNF225, TRMT44, ZNF142,
IPO9, DRD2, HAUS6, CYSLTR1, C22orf46P, ERICH1, DMC1, SLC28A2, RUNX2, ZNF668, RNF14, KIAA0087, PCDH11Y, SNX29P2, MAGIX, NUP188, CBLL1, SLC25A30, GRIK3, ZNF471, NRL, L3MBTL1, SLC4A10, IMPG1, MTHFD2,
HOXC5, MYO7B, CHRNA6, PNLIPRP2, CCDC59, HIRIP3, IFNA8, ZNF80, ZKSCAN8, IAPP, CHRNB3, TRPC7, RAP1GAP, ZNF695, CHRNE, PTTG2, GALR3, RFPL1, USP22, RFPL3S, GP5, ZNF208, NAG18, TACR1, PRO2964,
ZNF250, MLNR, E2F1, ZNF324, PSORS1C1, C3orf36, NPHP1, PLEKHM2, PPP4R2, NPVF, TAS2R9, FRS2, EIF5A2, DHDDS, ADAM3A, HOXA2, MMP20, SPTBN4, MT1H, GNL3L, OR11A1, OR7E87P, OPRM1, RPL10, TBC1D2B,
DNAJC28, PAX3, TSBP1, KCNA2, GCK, OR2J2, EDA, ZBTB33, TMCO1, DMRT1, TAS2R16, AMELX, REG1CP, PIK3R4, PLAA, RARS2, FAM163A, WNT8B, RNF31, ZIC4, CELF3, CLSPN, ZNF81, AKIRIN2-AS1, DDX28,
RBPJL, DCC, HAUS5, AOC2, SLC67A2, MGAT5, DOCK5, KAT2A, RMND5A, ZNF355P, ZNF8, IL11, EXO5, PCDHB17P, ZNF549, ACTB, TRIM3, AP4E1, PKD2L2, MGC13053, FOXC2, SF3A3, KNL1, CYP2C8, RPN1,
PAX4, LRRN2, DCAF1, ZC3H7B, ZNF221, ARHGEF15, H3-4, GP6, EPO, MTNAP1, ZNF79, BMP8A, PIWIL1, UNC13A, AKAP5, NOL10, FLJ21369, OR12D2, ZNF674, PIAS2, CCHCR1, LINC00837, VPS50, TMEM97, PDE6C,
ARL2BP, TRPC3, FAM76A, KCNV2, RPL7, LAMC3, PBOV1, BPESC1, MGC4859, TBC1D15, PCDH11X, LOC1720, ZNF613, ZNF407, ZSCAN12, POLR3F, TUBA3C, PCDHGA8, CCDC144A, NDOR1, PHAF1, FAM135A, ZNF180, SPIN2A, DRD3

Gene list: STK38L knockdown 96h PC3
